Organism: Mus musculus
Source: Enrichr library SysMyo Muscle Gene Sets
Set type: genes differentially expressed in disease samples or models against controls
Resource: http://sys-myo.rhcloud.com/

Up-regulated or higher (107):
Cadm4, Prodh, Slco2b1, Tnip1, Aldh1b1, Rbp7, Ccn4, St3gal4, Mid1ip1, Pparg, Lrrc4b, Casq1, Hrct1, Fndc5, Usp18, Armcx4, Adcy5, Slc25a29, Tceal8, St3gal5, Lad1, Slc41a1, Dgcr6, Hcn1, Hddc2,
Slfn2, Pycard, Irgm1, Gm20632, Bdh1, Gpx1, Lgals3bp, Slc38a1, Taf9b, Smim3, Atosb, Kcnh2, Btnl9, Clip4, Ahnak2, Ehbp1, Abat, Tnnt1, BC022687, Slc16a7, Tpst1, Cln6, Tsr3, Psca, Appl2,
Syngr1, Lsp1, Kank2, Tcf19, Ifi44, Ssbp4, Gbp7, Comt, Irx4, Rgs12, Tspyl4, Mr1, Uaca, Slc2a1, Ifit1, Gstt2, Ifi27l2a, Pcbd1, Cirbp, Hk1, Ppp1r3c, Nudt22, Lzts1, H1f2, Ntn4,
Ten1, Parp10, Nrbp2, Slc6a8, Gde1, Ccnd2, Acsl6, Ndrg4, Gbp2b, Pdlim4, Gpr160, Gpc1, Cap2, Shkbp1, Aqp7, Abcc8, Aldh1l1, 2410018L13Rik, Ociad2, Serpina3g, Slc35f1, Tmem35a, Plekhh1, Zfyve21, Plxnb2,
Wfs1, Rnf213, Epn3, Ifit2, Fabp4, Irf7, Atp11a

Set: MGS1241 Murine age9to12wk heart oral dose pirinixic acid PPARalpha agonist PPARalphaKO v WT GSE30495
Study: GSE30495
